# EIF2AK3 knockdown 96h MCF7

Organism: Homo sapiens
Source: Enrichr library L1000 Kinase and GPCR Perturbations
Set type: genes differentially expressed after knockdown, knockout, mutation or overexpression of the named gene
Resource: https://clue.io/

Up-regulated or higher (300):
ABCB11, ABO, ACSBG1, ADAM7, ADAMTS7, ADARB2, ADM2, ADRA1A, AGAP2, AGFG2, AKAP4, ALDH1L1, ALX3, AMELX, ANKRD53, ANKS1B, AP5Z1, APC2, ARHGEF4, AVPR1A, AZGP1P1, B3GALT1, BRD7P3, BRF1, BTBD7,
C13ORF41, C5AR2, CABP2, CACNA1B, CACNA1C, CACNA1G, CADM4, CAMK1D, CAPN11, CC2D1A, CCDC134, CCNE1, CCT8L2, CD22, CDADC1, CDC37, CDX2, CEP162, CFAP410, CHRNA4, CLCN7, CLN8, CLOCK, CMKLR1, CNGB1,
COL16A1, COPE, CRACDL, CRYBA4, CRYBB1, CRYGC, CSN1S1, CT62, CTIF, CUL7, CUL9, CUTA, CYP2W1, DCAF8, DDO, DHRS12, DNAJC28, DNAJC4, DOHH, DTNA, E2F2, EDDM3A, EEA1, EFNB1, EGR4,
EIF3L, ELL, ENTREP2, ERP44, EXOG, FAM224A, FARP2, FBXL18, FBXO24, FCGR1A, FETUB, FFAR3, FGF21, FGF22, FLJ11292, FLJ20712, FN3K, FOXO4, FSCN2, GABRR2, GALNT8, GBX1, GCKR, GHSR, GOLGA6A,
GOSR2, GPR37L1, GPR75, GPX5, GRM5, H6PD, HABP4, HECTD3, HEXA-AS1, HEYL, HNF4G, HOXD12, HRH2, IDUA, IFNA6, IFT54, IGH, IGLV6-57, IMPG1, INO80B, INSL6, INTS1, INTS3, IQCE, IQCK,
ITGB1, IZUMO4, KCNJ9, KCNK10, KERA, KHDC4, KIF25, KIR2DL3, KIR2DL4, KIR2DS3, KIR3DS1, KISS1, KLHL35, KRT37, L3MBTL1, LCOR, LINC00260, LLPH, LMAN2, LOC100130741, LOC100288594, LOC155060, LOC400084, LOC646934, LPAL2,
LY6G6E, MAGEB3, MAGOH, MAML3, MAP3K7, MAPK8IP3, MAU2, MGAT3, MGAT5, MIP, MIR622, MMP24, MTHFR, MUTYH, MYF5, MYRF, MYT1, NAGLU, NEURL1, NFKBIL1, NIPBL, NLGN3, NOL12, NOP14-AS1, NOS1,
NOS2, NOVA2, NPHS1, NR2E3, NYX, OR2H2, OR2J2, OR3A2, OR7C1, OSBPL7, OTUD7B, PACC1, PAFAH2, PAX4, PCDH11X, PCDHGB6, PDE12, PDGFB, PDX1, PDZD7, PEX16, PGK2, PHF3, PIDD1, PIWIL2,
PKD1, PKDREJ, PLEKHA6, PLEKHG3, PLXNB1, PMFBP1, POFUT2, POLL, POU2F2, POU3F4, PPARA, PPP1R37, PPP4R2, PPP4R4, PRDM11, PRDM12, PRDM16, PRDM9, PRKACG, PRKAG2, PRKCH, PRKN, PRR34, PSG11, PVT1,
RAB28, RAB40A, RAI1, RBM41, RBP4, RBPJL, REPS1, RGS12, RGS9, RNLS, RPL34, RPL37, RPL7, RPS27A, RSPH6A, RTL10, S1PR2, S1PR5, SARDH, SBF1, SCNN1D, SERGEF, SHCBP1L, SIGLEC8, SIRT5,
SLC26A1, SLC4A5, SLC52A1, SLC5A5, SPACA1, SPAG11A, SPAG8, SPATA31C2, SPATA6L, SUGP1, SUGP2, SZT2, TACR1, TAOK2, TAS2R9, TBC1D29P, TBC1D2B, TBX1, TBX6, TCF20, TECTA, THRA, TMEM238L, TNK2, TNR,
TPT1P8, TRAV8-3, TRBV10-2, TREH, TRGV5, TRIM62, TRMT1, TRPC7, TSC2, UPK2, VENTXP1, VIPR2, WFDC8, WNT8B, ZFHX2, ZFTRAF1, ZIC4, ZNF154, ZNF224, ZNF335, ZNF506, ZNF76, ZNF79, ZNF81, ZSCAN2

Down-regulated or lower (300):
CNDP2, ILK, EMC3, ADAM11, RHOT1, TPGS2, CDT1, BUB1, PIK3CB, INTS7, CEP97, RPS12, PAFAH1B1, COG4, USH2A, TMED5, CDCA3, SYT2, TYRO3, ICE2, ANAPC1, RHEB, PRMT8, GINS2, KPNA2,
UTP20, ZCCHC4, MCM3AP, HNRNPU, NUP188, PAICS, RPL3, PTPN9, GALC, ARHGAP11A, EXOSC2, HLCS, GART, DTYMK, AHCYL2, CALU, DR1, CCNT2, SLC11A2, RTCA, LRAT, SMG9, GSPT1, CBX8, IKZF5,
RPA1, SUZ12P1, CINP, ZSCAN12, ADCYAP1R1, PRC1, GINS3, ATXN7L1, WDHD1, TOR1AIP1, TWF1, MAPK1, UBC, TRPM6, GLE1, NUP85, TYMS, KMT5A, MBOAT7, HSD17B3, CHAF1A, H4C4, BACE1, MLLT10, AP4S1,
HYAL3, OTUD4, INSRR, TOP3A, COQ7, TADA2A, RAB30, SKA1, BRCA2, HTR6, PCBD1, PSMD5, CNOT2, RDH8, COL19A1, ARR3, JPT2, CENPA, BIRC5, WDR55, MORC2, HS3ST3B1, DYRK1A, SOX12, UBP1,
CDC25C, H2BC11, PPP2R5A, FTSJ1, LOC100131532, DNAJC9, CEP152, BLTP3B, FAM184A, TEDC2, PEX1, TROAP, CELSR1, SEC23A, WBP11, FANCG, CENPO, STAG3L4, RCE1, PLK4, CFAP20, AOC2, GGA2, RAMP2, GTSE1,
TMX4, INCENP, DAZAP1, HTR1F, MRPL20, DNA2, MLX, CDCA8, KLHL20, GALK2, SLC16A3, GFRA3, EXOC6B, EWSR1, CDK5RAP2, CFDP1, ST7L, AQP5, USP16, HADHA, SMARCD1, RET, ZCWPW1, CDK13, TBL2,
TBC1D8, DNAJB12, YIPF6, C14orf93, TMPO, ZNF286A, SYPL1, SAR1A, NAAA, FASTKD4, ZBTB39, METTL16, TSN, FN3KRP, KIF18A, STAG1, TRA2B, TLK1, GPR107, NEK2, CYP20A1, NDUFAB1, CLN6, APAF1, GPRIN2,
OIP5, FAM53C, PPEF1, PHLPP2, IL5RA, RRN3, SMYD5, SLC25A36, RBBP9, POLDIP3, NOS3, FEN1, TM9SF1, ZNF609, MBNL1, GNG3, CCSER2, TADA3, SCNN1B, MYDGF, TPM1, ZNF41, NIF3L1, TIMELESS, HJURP,
PCLAF, PTMS, NCKIPSD, CSF2, UBAP1, AFG2B, DNM1, MBTPS2, THOC5, NPRL3, ZFX, IDI2-AS1, FAM149B1, CRYGB, KAT8, AGFG1, ICMT, BLVRA, CDC14A, TMF1, KIF2C, TAF6, GNPDA1, ZBTB1, OSGIN2,
TAF9B, RRM1, TRMO, NHEJ1, MOGAT2, HAUS5, PIGO, KNTC1, PKMYT1, OPRK1, TPI1, RPUSD2, PER2, RANBP1, COX10, RPL24, NUP210, PREX2, PRKAA2, ANTXR1, LIG3, FOXM1, TTC21B, ITGB5, BMP3,
TUBA4B, TPX2, RIF1, HIRIP3, ZNF3, CBLL1, ST20, HMMR, KBTBD2, HTR5A, FRS2, FES, WDR74, LHCGR, ATP1A3, RAB11FIP3, TNFRSF10D, SP1, DEPDC1, VPS54, FAM234B, PTTG1, VCP, CCNB1, DPY19L1P1,
COPS2, ATAD5, ZNF184, EMC1, PGRMC1, MKS1, CCNA2, SAGE1, NDC1, DCTN5, TUBGCP5, PLA2G3, PIMREG, SBNO1, POLRMT, CYP2B7P, PDPR, OR2B6, ASIC3, ADD2, ZNF263, CDC25A, BRPF1, ZNF391, NETO2
